Organism: Homo sapiens
Source: Enrichr library LINCS L1000 Chem Pert
Set type: genes differentially expressed after treatment with a drug or compound
Resource: https://clue.io/

Up-regulated or higher (47):
ABCE1, ADCY9, ADH5, AKR1C3, ALDH7A1, AP1M2, APOE, APRT, ASB4, ASIC2, ATF1, ATXN2L, BRD3OS, CA12, CALHM2, CCDC33, CCDC40, CCDC91, CCDC92, CCR9, CEP85, CMPK1, COL4A3, CRTC3, CRY2,
DGAT1, DICER1, DPF2, DTX2, EHMT1, FBXO11, HNRNPH3, HSD17B11, L1CAM, LAMB4, LRPAP1, NAV2, NNT, NOS3, NOTCH1, OPRM1, PPIL2, PPP1R14B, PTK2B, SLC26A1, STAMBP, TMT1A

Down-regulated or lower (4):
IFNA2 XPO7 OXCT1 DCUN1D4

Set: CPC019 PC3 6H-BRD-K67090983-10.0
